LJP008 HEPG2 24H-mocetinostat-10
Homo sapiens, Enrichr library LINCS L1000 Chem Pert

Set type: genes differentially expressed after treatment with a drug or compound
Resource: https://clue.io/

Up-regulated or higher (125):
- YPEL5 (yippee like 5)
- SFRP4 (secreted frizzled related protein 4)
- IGHM (immunoglobulin heavy constant mu)
- TPD52 (tumor protein D52)
- IRF7 (interferon regulatory factor 7)
- DNAJB9 (DnaJ heat shock protein family (Hsp40) member B9)
- EZR (ezrin)
- RARRES1 (retinoic acid receptor responder 1)
- CCNG2 (cyclin G2)
- TRIB2 (tribbles pseudokinase 2)
- RABGAP1L (RAB GTPase activating protein 1 like)
- PRKAR2B (protein kinase cAMP-dependent type II regulatory subunit beta)
- DKFZP586I1420 (uncharacterized protein DKFZp586I1420)
- KRT7 (keratin 7)
- LGMN (legumain)
- OLFM1 (olfactomedin 1)
- H2BC5 (H2B clustered histone 5)
- GSDMB (gasdermin B)
- CHST15 (carbohydrate sulfotransferase 15)
- NEBL (nebulette)
- IER5 (immediate early response 5)
- CRISPLD2 (cysteine rich secretory protein LCCL domain containing 2)
- H2BC12 (H2B clustered histone 12)
- CXCL13 (C-X-C motif chemokine ligand 13)
- VAMP1 (vesicle associated membrane protein 1)
- DUSP6 (dual specificity phosphatase 6)
- AMIGO2 (adhesion molecule with Ig like domain 2)
- PFKM (phosphofructokinase, muscle)
- BAMBI (BMP and activin membrane bound inhibitor)
- CTBP2 (C-terminal binding protein 2)
- FOXO4 (forkhead box O4)
- TSPAN13 (tetraspanin 13)
- FZD2 (frizzled class receptor 2)
- GPC4 (glypican 4)
- GALC (galactosylceramidase)
- OAT (ornithine aminotransferase)
- IQGAP1 (IQ motif containing GTPase activating protein 1)
- IL6 (interleukin 6)
- SEL1L3 (SEL1L family member 3)
- XIST (X inactive specific transcript)
- KRT17 (keratin 17)
- ID2 (inhibitor of DNA binding 2)
- STXBP1 (syntaxin binding protein 1)
- SLC35E3 (solute carrier family 35 member E3)
- LTA4H (leukotriene A4 hydrolase)
- WNT5A (Wnt family member 5A)
- RIMS3 (regulating synaptic membrane exocytosis 3)
- ACTG2 (actin gamma 2, smooth muscle)
- GOLM1 (golgi membrane protein 1)
- LUM (lumican)
- MME (membrane metalloendopeptidase)
- H2BC12L (H2B clustered histone 12 like)
- MMP7 (matrix metallopeptidase 7)
- BTG2 (BTG anti-proliferation factor 2)
- DSE (dermatan sulfate epimerase)
- RAB29 (RAB29, member RAS oncogene family)
- GAS1 (growth arrest specific 1)
- CYP1B1 (cytochrome P450 family 1 subfamily B member 1)
- H2BC7 (H2B clustered histone 7)
- KMO (kynurenine 3-monooxygenase)
- STX1A (syntaxin 1A)
- COL1A1 (collagen type I alpha 1 chain)
- MXI1 (MAX interactor 1, dimerization protein)
- STAT1 (signal transducer and activator of transcription 1)
- IGLV2-23 (immunoglobulin lambda variable 2-23)
- OLFM4 (olfactomedin 4)
- H1-2 (H1.2 linker histone, cluster member)
- ENC1 (ectodermal-neural cortex 1)
- SERPINE1 (serpin family E member 1)
- HERPUD1 (homocysteine inducible ER protein with ubiquitin like domain 1)
- IGKC (immunoglobulin kappa constant)
- H2AC6 (H2A clustered histone 6)
- IGFBP3 (insulin like growth factor binding protein 3)
- EEF1A2 (eukaryotic translation elongation factor 1 alpha 2)
- CD37 (CD37 molecule)
- NR4A2 (nuclear receptor subfamily 4 group A member 2)
- BASP1 (brain abundant membrane attached signal protein 1)
- MLF1 (myeloid leukemia factor 1)
- CTSZ (cathepsin Z)
- PAPSS2 (3'-phosphoadenosine 5'-phosphosulfate synthase 2)
- TRPS1 (transcriptional repressor GATA binding 1)
- COTL1 (coactosin like F-actin binding protein 1)
- GPRC5A (G protein-coupled receptor class C group 5 member A)
- IL7R (interleukin 7 receptor)
- SULF1 (sulfatase 1)
- CD52 (CD52 molecule)
- FZD7 (frizzled class receptor 7)
- SCPEP1 (serine carboxypeptidase 1)
- CYB561 (cytochrome b561)
- NEFH (neurofilament heavy chain)
- RPS6KA1 (ribosomal protein S6 kinase A1)
- TIGAR (TP53 induced glycolysis regulatory phosphatase)
- LIMCH1 (LIM and calponin homology domains 1)
- PALLD (palladin, cytoskeletal associated protein)
- TPM2 (tropomyosin 2)
- IGL (immunoglobulin lambda locus)
- RAB31 (RAB31, member RAS oncogene family)
- SHC1 (SHC adaptor protein 1)
- PDLIM3 (PDZ and LIM domain 3)
- COL11A1 (collagen type XI alpha 1 chain)
- TUFT1 (tuftelin 1)
- CHGB (chromogranin B)
- CAV1 (caveolin 1)
- PMEPA1 (prostate transmembrane protein, androgen induced 1)
- TMT1A (thiol methyltransferase 1A)
- LDHB (lactate dehydrogenase B)
- IRF8 (interferon regulatory factor 8)
- GM2A (ganglioside GM2 activator)
- CD24 (CD24 molecule)
- ADGRL1 (adhesion G protein-coupled receptor L1)
- RND3 (Rho family GTPase 3)
- PHLDA2 (pleckstrin homology like domain family A member 2)
- ICAM1 (intercellular adhesion molecule 1)
- DNAJC12 (DnaJ heat shock protein family (Hsp40) member C12)
- SCGB1A1 (secretoglobin family 1A member 1)
- ABCG1 (ATP binding cassette subfamily G member 1)
- H2BC6 (H2B clustered histone 6)
- LITAF (lipopolysaccharide induced TNF factor)
- MTSS1 (MTSS I-BAR domain containing 1)
- POSTN (periostin)
- SLC25A4 (solute carrier family 25 member 4)
- RUNX3 (RUNX family transcription factor 3)
- COL3A1 (collagen type III alpha 1 chain)
- CITED2 (Cbp/p300 interacting transactivator with ED-rich tail 2)
- TNFSF10 (TNF superfamily member 10)

Down-regulated or lower (108):
- ACAT1 (acetyl-CoA acetyltransferase 1)
- AHSG (alpha 2-HS glycoprotein)
- AKT1 (AKT serine/threonine kinase 1)
- ALDH1A1 (aldehyde dehydrogenase 1 family member A1)
- ANPEP (alanyl aminopeptidase, membrane)
- APOA1 (apolipoprotein A1)
- APOB (apolipoprotein B)
- APOH (apolipoprotein H)
- ARPP19 (cAMP regulated phosphoprotein 19)
- C1QBP (complement C1q binding protein)
- CA12 (carbonic anhydrase 12)
- CCNA2 (cyclin A2)
- CD99 (CD99 molecule (Xg blood group))
- CFI (complement factor I)
- CHL1 (cell adhesion molecule L1 like)
- COA3 (cytochrome c oxidase assembly factor 3)
- COL6A1 (collagen type VI alpha 1 chain)
- CRYAB (crystallin alpha B)
- CXCL14 (C-X-C motif chemokine ligand 14)
- DDX3Y (DEAD-box helicase 3 Y-linked)
- DEFB1 (defensin beta 1)
- DKK1 (dickkopf Wnt signaling pathway inhibitor 1)
- DLK1 (delta like non-canonical Notch ligand 1)
- DMTF1 (cyclin D binding myb like transcription factor 1)
- DSG1 (desmoglein 1)
- ECPAS (Ecm29 proteasome adaptor and scaffold)
- EIF1AY (eukaryotic translation initiation factor 1A Y-linked)
- EIF5A (eukaryotic translation initiation factor 5A)
- ELAVL1 (ELAV like RNA binding protein 1)
- ERBB3 (erb-b2 receptor tyrosine kinase 3)
- FASN (fatty acid synthase)
- FGA (fibrinogen alpha chain)
- FGB (fibrinogen beta chain)
- FGFR2 (fibroblast growth factor receptor 2)
- FGFR3 (fibroblast growth factor receptor 3)
- FGG (fibrinogen gamma chain)
- FLG (filaggrin)
- FOSL1 (FOS like 1, AP-1 transcription factor subunit)
- FXYD2 (FXYD domain containing ion transport regulator 2)
- GATM (glycine amidinotransferase)
- GBE1 (1,4-alpha-glucan branching enzyme 1)
- GLDC (glycine decarboxylase)
- GPI (glucose-6-phosphate isomerase)
- GPX3 (glutathione peroxidase 3)
- GRWD1 (glutamate rich WD repeat containing 1)
- HMGA2 (high mobility group AT-hook 2)
- HOPX (HOP homeobox)
- IGFBP2 (insulin like growth factor binding protein 2)
- IL1R2 (interleukin 1 receptor type 2)
- ITGB5 (integrin subunit beta 5)
- ITIH2 (inter-alpha-trypsin inhibitor heavy chain 2)
- KDM5D (lysine demethylase 5D)
- KLK10 (kallikrein related peptidase 10)
- KLK11 (kallikrein related peptidase 11)
- KLK7 (kallikrein related peptidase 7)
- KPNB1 (karyopherin subunit beta 1)
- KRT1 (keratin 1)
- KRT10 (keratin 10)
- LAMB1 (laminin subunit beta 1)
- LAMC1 (laminin subunit gamma 1)
- LOC100505650
- LORICRIN (loricrin cornified envelope precursor protein)
- LSM5 (LSM5 homolog, U6 small nuclear RNA and mRNA degradation associated)
- MAL (mal, T cell differentiation protein (MAL blood group))
- MAPK13 (mitogen-activated protein kinase 13)
- MSLN (mesothelin)
- MUC16 (mucin 16, cell surface associated)
- MYO5C (myosin VC)
- NETO2 (neuropilin and tolloid like 2)
- NME1 (NME/NM23 nucleoside diphosphate kinase 1)
- NNT (nicotinamide nucleotide transhydrogenase)
- NR1H2 (nuclear receptor subfamily 1 group H member 2)
- NR2F2 (nuclear receptor subfamily 2 group F member 2)
- NRN1 (neuritin 1)
- NRP1 (neuropilin 1)
- NUP85 (nucleoporin 85)
- PAH (phenylalanine hydroxylase)
- PGM1 (phosphoglucomutase 1)
- PHLDA1 (pleckstrin homology like domain family A member 1)
- POLE2 (DNA polymerase epsilon 2, accessory subunit)
- POLR2I (RNA polymerase II subunit I)
- PPIC (peptidylprolyl isomerase C)
- PPIF (peptidylprolyl isomerase F)
- PPP1R14B (protein phosphatase 1 regulatory inhibitor subunit 14B)
- PUF60 (poly(U) binding splicing factor 60)
- PXMP2 (peroxisomal membrane protein 2)
- RBP4 (retinol binding protein 4)
- RELN (reelin)
- RPS4Y1 (ribosomal protein S4 Y-linked 1)
- S100A10 (S100 calcium binding protein A10)
- S100A12 (S100 calcium binding protein A12)
- SASH1 (SAM and SH3 domain containing 1)
- SCEL (sciellin)
- SERPINA1 (serpin family A member 1)
- SLC27A2 (solute carrier family 27 member 2)
- SLC43A3 (solute carrier family 43 member 3)
- SORBS3 (sorbin and SH3 domain containing 3)
- SYNCRIP (synaptotagmin binding cytoplasmic RNA interacting protein)
- TF (transferrin)
- TGFBR2 (transforming growth factor beta receptor 2)
- TLCD3A (TLC domain containing 3A)
- TM4SF1 (transmembrane 4 L six family member 1)
- TP53 (tumor protein p53)
- TTR (transthyretin)
- UBE2C (ubiquitin conjugating enzyme E2 C)
- VAT1 (vesicle amine transport 1)
- VCAN (versican)
- ZMIZ1 (zinc finger MIZ-type containing 1)
